CPC020 MCF7 6H-BRD-K04389336-10.0
Homo sapiens, Enrichr library LINCS L1000 Chem Pert

Set type: genes differentially expressed after treatment with a drug or compound
Resource: https://clue.io/

Up-regulated or higher (33):
ENSA, NR2E3, XPO7, MIA2, IDH3B, ERG28, CRYGB, FN1, INPP5B, CXCR5, TBC1D1, NEMP1, TCF12, POU4F2, CTNNAL1, MPZL1, ETF1, PVALB, CLIP1, IL16, CEP68, CRYGC, CLU, PPP2R5B, APOOL,
KLHL26, HNRNPA3, DICER1, ATP1B1, IFNA2, PTPN21, BMAL1, COPS8

Down-regulated or lower (10):
GATA3, CEP57, ABCC6, SLC25A16, ILK, CIB2, ASMT, HADHA, GABRP, CACNA1E
